Organism: Homo sapiens
Source: Enrichr library LINCS L1000 Chem Pert
Set type: genes differentially expressed after treatment with a drug or compound
Resource: https://clue.io/

Up-regulated or higher (39):
- ABAT (4-aminobutyrate aminotransferase)
- ADO (2-aminoethanethiol dioxygenase)
- CCN2 (cellular communication network factor 2)
- CEACAM5 (CEA cell adhesion molecule 5)
- CEACAM6 (CEA cell adhesion molecule 6)
- CRISP3 (cysteine rich secretory protein 3)
- DDX3Y (DEAD-box helicase 3 Y-linked)
- DUSP6 (dual specificity phosphatase 6)
- ERBB2 (erb-b2 receptor tyrosine kinase 2)
- ERBB3 (erb-b2 receptor tyrosine kinase 3)
- FGFR3 (fibroblast growth factor receptor 3)
- FGG (fibrinogen gamma chain)
- FOXN3 (forkhead box N3)
- FZD2 (frizzled class receptor 2)
- GDPD5 (glycerophosphodiester phosphodiesterase domain containing 5)
- GPR137B (G protein-coupled receptor 137B)
- H1-0 (H1.0 linker histone)
- HERC5 (HECT and RLD domain containing E3 ubiquitin protein ligase 5)
- HSD17B11 (hydroxysteroid 17-beta dehydrogenase 11)
- IGFBP1 (insulin like growth factor binding protein 1)
- IRS2 (insulin receptor substrate 2)
- LMO2 (LIM domain only 2)
- MAP4K4 (mitogen-activated protein kinase kinase kinase kinase 4)
- MDFIC (MyoD family inhibitor domain containing)
- MFAP2 (microfibril associated protein 2)
- MGLL (monoglyceride lipase)
- NIPSNAP1 (nipsnap homolog 1)
- PDE4B (phosphodiesterase 4B)
- PDZK1IP1 (PDZK1 interacting protein 1)
- PLBD1 (phospholipase B domain containing 1)
- PXDN (peroxidasin)
- TGM2 (transglutaminase 2)
- TNFSF10 (TNF superfamily member 10)
- TPBG (trophoblast glycoprotein)
- TSPAN8 (tetraspanin 8)
- TWF2 (twinfilin actin binding protein 2)
- UGT2B28 (UDP glucuronosyltransferase family 2 member B28)
- WNK1 (WNK lysine deficient protein kinase 1)
- ZEB2 (zinc finger E-box binding homeobox 2)

Down-regulated or lower (36):
- ADH5 (alcohol dehydrogenase 5 (class III), chi polypeptide)
- CADM1 (cell adhesion molecule 1)
- CCNA2 (cyclin A2)
- CCT2 (chaperonin containing TCP1 subunit 2)
- CFD (complement factor D)
- COL1A2 (collagen type I alpha 2 chain)
- CSTA (cystatin A)
- DDIT4 (DNA damage inducible transcript 4)
- DHRS2 (dehydrogenase/reductase 2)
- EGLN3 (egl-9 family hypoxia inducible factor 3)
- EIF5A (eukaryotic translation initiation factor 5A)
- FDFT1 (farnesyl-diphosphate farnesyltransferase 1)
- FGF13 (fibroblast growth factor 13)
- FOSL1 (FOS like 1, AP-1 transcription factor subunit)
- FTH1 (ferritin heavy chain 1)
- HLA-DQA1 (major histocompatibility complex, class II, DQ alpha 1)
- HLA-DQB1 (major histocompatibility complex, class II, DQ beta 1)
- HMGCS1 (3-hydroxy-3-methylglutaryl-CoA synthase 1)
- IDH3A (isocitrate dehydrogenase (NAD(+)) 3 catalytic subunit alpha)
- INSIG1 (insulin induced gene 1)
- LOXL1 (lysyl oxidase like 1)
- MAL (mal, T cell differentiation protein (MAL blood group))
- NMB (neuromedin B)
- ODC1 (ornithine decarboxylase 1)
- P2RY14 (purinergic receptor P2Y14)
- PBK (PDZ binding kinase)
- PHLDA2 (pleckstrin homology like domain family A member 2)
- PNP (purine nucleoside phosphorylase)
- RAD23B (RAD23 nucleotide excision repair protein B)
- RAD51C (RAD51 paralog C)
- SDF2L1 (stromal cell derived factor 2 like 1)
- SERPINB2 (serpin family B member 2)
- SFN (stratifin)
- SLPI (secretory leukocyte peptidase inhibitor)
- SNRNP25 (small nuclear ribonucleoprotein U11/U12 subunit 25)
- XIST (X inactive specific transcript)

Gene list: LJP007 HEPG2 24H-GSK-1059615-1.11
